Organism: Homo sapiens
Source: Harmonizome dataset Tahoe Therapeutics Tahoe 100M Perturbation Atlas
Set type: drug perturbation
Association: gene-drug perturbation associations by differential expression of gene following drug perturbation
Measurement: gene expression by RNA-seq

Increased expression (100):
- PDE4D (phosphodiesterase 4D)
- SPTBN1 (spectrin beta, non-erythrocytic 1)
- AKAP12 (A-kinase anchoring protein 12)
- SERPINE1 (serpin family E member 1)
- STAT1 (signal transducer and activator of transcription 1)
- CA12 (carbonic anhydrase 12)
- EFNA5 (ephrin A5)
- FTH1 (ferritin heavy chain 1)
- FNDC3B (fibronectin type III domain containing 3B)
- UACA (uveal autoantigen with coiled-coil domains and ankyrin repeats)
- PDE10A (phosphodiesterase 10A)
- PLOD2 (procollagen-lysine,2-oxoglutarate 5-dioxygenase 2)
- GRB10 (growth factor receptor bound protein 10)
- PTPRJ (protein tyrosine phosphatase receptor type J)
- LDHA (lactate dehydrogenase A)
- ANXA2 (annexin A2)
- TOP2A (DNA topoisomerase II alpha)
- CYP24A1 (cytochrome P450 family 24 subfamily A member 1)
- ARHGAP26 (Rho GTPase activating protein 26)
- DGKD (diacylglycerol kinase delta)
- HSP90AB1 (heat shock protein 90 alpha family class B member 1)
- MT2A (metallothionein 2A)
- BASP1 (brain abundant membrane attached signal protein 1)
- EIF2AK2 (eukaryotic translation initiation factor 2 alpha kinase 2)
- RNF213 (ring finger protein 213)
- ITGA2 (integrin subunit alpha 2)
- MYO1E (myosin IE)
- PSD3 (pleckstrin and Sec7 domain containing 3)
- TANC2 (tetratricopeptide repeat, ankyrin repeat and coiled-coil containing 2)
- EHBP1 (EH domain binding protein 1)
- ANGPTL4 (angiopoietin like 4)
- MAML3 (mastermind like transcriptional coactivator 3)
- FLNB (filamin B)
- FAM13A (family with sequence similarity 13 member A)
- ASPH (aspartate beta-hydroxylase)
- AUTS2 (activator of transcription and developmental regulator AUTS2)
- STC1 (stanniocalcin 1)
- SMAD3 (SMAD family member 3)
- ATP1B1 (ATPase Na+/K+ transporting subunit beta 1)
- FMNL2 (formin like 2)
- ITGB1 (integrin subunit beta 1)
- NFAT5 (nuclear factor of activated T cells 5)
- BNIP3L (BCL2 interacting protein 3 like)
- GBE1 (1,4-alpha-glucan branching enzyme 1)
- ENO1 (enolase 1)
- GPRC5A (G protein-coupled receptor class C group 5 member A)
- HILPDA (hypoxia inducible lipid droplet associated)
- NPAS2 (neuronal PAS domain protein 2)
- FA2H (fatty acid 2-hydroxylase)
- GPC6 (glypican 6)
- PHF21A (PHD finger protein 21A)
- SOD2 (superoxide dismutase 2)
- EGFR (epidermal growth factor receptor)
- RPS3 (ribosomal protein S3)
- RPL18 (ribosomal protein L18)
- PRAG1 (PEAK1 related, kinase-activating pseudokinase 1)
- RB1CC1 (RB1 inducible coiled-coil 1)
- EXT1 (exostosin glycosyltransferase 1)
- RIN2 (Ras and Rab interactor 2)
- NRIP1 (nuclear receptor interacting protein 1)
- PTGS2 (prostaglandin-endoperoxide synthase 2)
- TBC1D5 (TBC1 domain family member 5)
- ERRFI1 (ERBB receptor feedback inhibitor 1)
- ABTB3 (ankyrin repeat and BTB domain containing 3)
- DCBLD2 (discoidin, CUB and LCCL domain containing 2)
- SH3KBP1 (SH3 domain containing kinase binding protein 1)
- IMMP2L (inner mitochondrial membrane peptidase subunit 2)
- CMIP (c-Maf inducing protein)
- ZC3HAV1 (zinc finger CCCH-type containing, antiviral 1)
- DOCK5 (dedicator of cytokinesis 5)
- EIF4G2 (eukaryotic translation initiation factor 4 gamma 2)
- MCL1 (MCL1 apoptosis regulator, BCL2 family member)
- KDM7A (lysine demethylase 7A)
- RAI1 (retinoic acid induced 1)
- PPFIBP1 (PPFIB scaffold protein 1)
- DDIT4 (DNA damage inducible transcript 4)
- PDE4B (phosphodiesterase 4B)
- RPS7 (ribosomal protein S7)
- SLTM (SAFB like transcription modulator)
- SKAP2 (src kinase associated phosphoprotein 2)
- SPAG9 (sperm associated antigen 9)
- ZFP36L1 (ZFP36 like 1 zinc finger CCCH-type)
- AXL (AXL receptor tyrosine kinase)
- DENND4C (DENN domain containing 4C)
- AGFG1 (ArfGAP with FG repeats 1)
- PARD3 (par-3 family cell polarity regulator)
- MKI67 (marker of proliferation Ki-67)
- RTN4 (reticulon 4)
- DDX60L (DExD/H-box 60 like)
- HIPK2 (homeodomain interacting protein kinase 2)
- RAD51B (RAD51 paralog B)
- AKT3 (AKT serine/threonine kinase 3)
- RIGI (RNA sensor RIG-I)
- VMP1 (vacuole membrane protein 1)
- C1D (C1D nuclear receptor corepressor)
- USP34 (ubiquitin specific peptidase 34)
- ZMYND8 (zinc finger MYND-type containing 8)
- WWOX (WW domain containing oxidoreductase)
- ATRX (ATRX chromatin remodeler)
- SBF2 (SET binding factor 2)

Decreased expression (100):
- GAPDH (glyceraldehyde-3-phosphate dehydrogenase)
- ACTG1 (actin gamma 1)
- RPS19 (ribosomal protein S19)
- EIF1 (eukaryotic translation initiation factor 1)
- RPL35A (ribosomal protein L35a)
- TM4SF1 (transmembrane 4 L six family member 1)
- S100A10 (S100 calcium binding protein A10)
- FTL (ferritin light chain)
- RPS23 (ribosomal protein S23)
- KRT81 (keratin 81)
- RPLP1 (ribosomal protein lateral stalk subunit P1)
- POTEF (POTE ankyrin domain family member F)
- RPS6 (ribosomal protein S6)
- RPL23 (ribosomal protein L23)
- UBC (ubiquitin C)
- RPL8 (ribosomal protein L8)
- RPL28 (ribosomal protein L28)
- RPS11 (ribosomal protein S11)
- MT1X (metallothionein 1X)
- TMSB10 (thymosin beta 10)
- RPL34 (ribosomal protein L34)
- IGFBP4 (insulin like growth factor binding protein 4)
- RPS24 (ribosomal protein S24)
- TPT1 (tumor protein, translationally-controlled 1)
- KRT7 (keratin 7)
- RPL38 (ribosomal protein L38)
- RPS29 (ribosomal protein S29)
- RPS8 (ribosomal protein S8)
- ZSWIM6 (zinc finger SWIM-type containing 6)
- RPS16 (ribosomal protein S16)
- RPS14 (ribosomal protein S14)
- ZCCHC7 (zinc finger CCHC-type containing 7)
- NAV2 (neuron navigator 2)
- EIF4A1 (eukaryotic translation initiation factor 4A1)
- RPS15 (ribosomal protein S15)
- RPS21 (ribosomal protein S21)
- RPS27A (ribosomal protein S27a)
- RPS5 (ribosomal protein S5)
- IARS1 (isoleucyl-tRNA synthetase 1)
- MARCKS (myristoylated alanine rich protein kinase C substrate)
- HSPA9 (heat shock protein family A (Hsp70) member 9)
- ALDH1A1 (aldehyde dehydrogenase 1 family member A1)
- PALLD (palladin, cytoskeletal associated protein)
- VDAC1 (voltage dependent anion channel 1)
- CHCHD2 (coiled-coil-helix-coiled-coil-helix domain containing 2)
- RPL32 (ribosomal protein L32)
- PPIB (peptidylprolyl isomerase B)
- RSL1D1 (ribosomal L1 domain containing 1)
- AHNAK (AHNAK nucleoprotein)
- RAB10 (RAB10, member RAS oncogene family)
- TBCA (tubulin folding cofactor A)
- HSP90AA1 (heat shock protein 90 alpha family class A member 1)
- PABPC1 (poly(A) binding protein cytoplasmic 1)
- FBXO11 (F-box protein 11)
- SAMD4A (sterile alpha motif domain containing 4A)
- IGFBP3 (insulin like growth factor binding protein 3)
- CDK12 (cyclin dependent kinase 12)
- NAP1L4 (nucleosome assembly protein 1 like 4)
- GOLGB1 (golgin B1)
- FBXL2 (F-box and leucine rich repeat protein 2)
- RPL19 (ribosomal protein L19)
- HERC4 (HECT and RLD domain containing E3 ubiquitin protein ligase 4)
- WASF2 (WASP family member 2)
- RPS13 (ribosomal protein S13)
- SF3B2 (splicing factor 3b subunit 2)
- DUSP5 (dual specificity phosphatase 5)
- EIF5B (eukaryotic translation initiation factor 5B)
- COXFA4L3 (cytochrome c oxidase associated subunit FA4L3)
- TMSB4X (thymosin beta 4 X-linked)
- ASTN2 (astrotactin 2)
- DENND4A (DENN domain containing 4A)
- MAP1LC3B (microtubule associated protein 1 light chain 3 beta)
- LMAN1 (lectin, mannose binding 1)
- KRT8 (keratin 8)
- ATP5F1B (ATP synthase F1 subunit beta)
- ACTN4 (actinin alpha 4)
- IPO7 (importin 7)
- ARPC2 (actin related protein 2/3 complex subunit 2)
- RBMX (RNA binding motif protein X-linked)
- PPFIA1 (PPFI scaffold protein A1)
- CRIM1 (cysteine rich transmembrane BMP regulator 1)
- CLINT1 (clathrin interactor 1)
- RPL27A (ribosomal protein L27a)
- TPM1 (tropomyosin 1)
- LARP4B (La ribonucleoprotein 4B)
- PRRC2C (proline rich coiled-coil 2C)
- GLG1 (golgi glycoprotein 1)
- LDHB (lactate dehydrogenase B)
- BIRC3 (baculoviral IAP repeat containing 3)
- UPP1 (uridine phosphorylase 1)
- RAB1A (RAB1A, member RAS oncogene family)
- DSCAM (DS cell adhesion molecule)
- ETFA (electron transfer flavoprotein subunit alpha)
- RPL31 (ribosomal protein L31)
- HNRNPA1 (heterogeneous nuclear ribonucleoprotein A1)
- UBB (ubiquitin B)
- ERBIN (erbb2 interacting protein)
- LUC7L3 (LUC7 like 3 pre-mRNA splicing factor)
- GPHN (gephyrin)
- AADAC (arylacetamide deacetylase)

Set: Tetracycline (hydrochloride)_A549
Tetracycline (hydrochloride) perturbation in A549 cell line (Tahoe Therapeutics)
